# AA-22-UI44_1uM (part 1 of 2)

Organism: Homo sapiens
Source: Harmonizome dataset NIBR DRUG-seq U2OS MoA Box Gene Expression Profiles
Set type: drug perturbation
Association: gene-drug perturbation associations by differential expression of gene following drug perturbation
Measurement: gene expression by RNA-seq

Dose=1uM, (E)-N-Hydroxy-3-(4-{[2-(1H-indol-3-yl)-ethylamino]-methyl}-phenyl)-acrylamide, HDAC inhibitor targeting HDAC9, HDAC6, HDAC5, HDAC7, HDAC8, HDAC11, HDAC10 (Novartis, 9880847)

Increased expression (1364):
CYP4F2, MT1E, IRGM, MT1X, TIMP1, SLC25A21, ISG15, PLK5, CYP4F3, CLU, MMP13, GAST, DISP3, RPL3L, EEF1D, PRDX1, HBA2, PLIN5, CSF3, TMPRSS9, RPL28, ATP1B2, ATP6V0B, DHRS2, DNAJB1,
NOSIP, GSTP1, POLR2L, NEFH, MMP10, MICA, CCN2, JPT1, RPS5, MT2A, STMN4, SQSTM1, RPL36, PHLDA2, RPL38, RPL35, ELOB, GPX4, UBA52, HBA1, BLVRB, EGFL7, HRH3, ZNHIT1, CKB,
RPS18, MSRB1, BAIAP2, ASMTL, TMEM205, RPL37, UTS2B, NXF1, PRR20G, DCXR, SHD, DYNLL2, SDC4, CPA4, MRPL55, VGF, TNFSF9, ATG101, TPO, ZNRD2, RPLP2, MAP2K3, MT3, EIF4A3, RPS15,
UPP1, NDUFB10, SREBF1, PIKFYVE, CHGA, RNF138, PAEP, HPCAL1, RPL18A, HSPA1A, SERTAD1, PLK3, RPL19, RPS10, FTCD, DNAH3, IFI30, C11orf86, SCRT1, SERPINE1, MRPL13, NANS, SF3B5, MT1H, AVPI1,
FAM89B, UBB, DNAI1, ARC, ANGPTL6, RPL18, RPL8, IFT22, ADRM1, FLNC, TUBB2A, CHRNB2, OAZ1, METRNL, BOLA2B, GADD45B, RRM2, PIM3, UNCX, NAA38, CRYM, ACOT7, NDUFV1, OSER1, PHOSPHO1,
ATG4B, CTSB, UBL5, RPS2, RPS9, TUBB2B, COX5B, POLR3H, CARHSP1, GNB1L, SYNGR2, THEM6, HLA-DMB, C19orf81, TCN2, GRN, CHST8, CIAO2B, MKNK2, GABRD, CARD19, ANTKMT, DUSP2, HDAC5, HS3ST6,
CALY, SIRT7, PGP, RPL29, COX4I1, LOC112694756, TUSC2, NFKBIE, TUBB4B, PMM1, SRXN1, EHD1, CIB1, RAB3A, ARL14, GOLGA7B, DEF8, DDIT3, TUBA4A, CCS, FOSB, TUBB3, ARID5A, RHOB, SUPT5H,
TTC9B, LRWD1, DUSP12, LCMT1, RPL7A, ASB6, HES6, AAMDC, COPE, XIRP1, SSR4, A1BG, NR4A1, IER2, PLCD1, IER3, CDC20, TMEM256, HLA-DMA, CCDC85B, NAA10, ELOF1, SLC66A2, ARRDC4, PNPLA2,
BIRC3, TIMP2, CGREF1, EDF1, CDPF1, CBX4, MT1F, MED29, SELENOM, RNF181, LMNA, RPL32, IL11, MDH2, MICALL2, TENT5B, ARL4D, GPAA1, PUSL1, APEH, COL26A1, MAPK8IP2, MTSS1, SYT5, TMEM198,
AURKAIP1, PTPN1, RHBDD2, AAK1, MRPL10, KLF2, SNRNP25, RUVBL2, PARP16, TXNIP, TBCC, ATP5F1D, MT1G, CPLX1, AQP3, HMOX2, RPS27, RNF223, PLEC, P4HB, ATP5MC3, RAB24, RRAD, MCRIP1, RPL26,
MCL1, CYSRT1, ETFB, TALDO1, SNX8, NDUFB9, RACK1, RNASEH2A, GM2A, CHLSN, SBSN, NTMT1, PRPH2, CIAO1, AREG, EXOSC4, ZCCHC17, EPHB3, MFGE8, RNASE7, CREB3L4, MAPT, BEST4, GRB2, SYN1,
KLC3, CDC37, COX6A1, EMD, SLC39A3, SYP, POLR2J, ATG2A, NPPC, NGFR, TGFB1, SMPD3, PEX16, EGR4, CHPF, TRIM15, POLR2H, ARFGAP1, FSCN1, TPRN, BSG, IMPDH2, NDUFS7, EZR, UBE2S,
CCND3, SPSB2, UBL7, SEC14L5, ROGDI, IZUMO4, RPS19, RNF114, DUSP5, NDUFA11, PPY, HID1, ZNF669, ATP6V0D1, YKT6, BOP1, CALN1, MAFK, NDUFC2, FOS, FXYD7, MRPL41, CEP131, SPTAN1, ATF3,
ASL, APRT, CYB5R1, BIK, SAT2, KRT17, TRIM9, IPO13, PLA2G15, CSRP1, C11orf96, GRHL1, RAB3C, ATOX1, MRPL40, GPS2, IGSF8, HPCAL4, TECR, SCO2, TNFRSF12A, RGS16, CBR1, MYL12A, TFIP11,
FRMD8, FXYD1, INSIG1, HMGCS1, POP7, EMC3, RBBP6, TACC1, TXNDC17, ING1, TMEM141, RUNDC3A, SURF2, RALY, NDUFV3, SCYL1, EIF3C, NPRL2, STX10, SNAI3, CRLF1, ZFP36, PCID2, EIF3L, PTH2,
PCSK1N, CDK2AP2, MTMR14, MAP1LC3B2, COX6B1, SUN1, RNF40, RSL24D1, SNRPD2, ACAA1, BRAT1, C19orf53, CHAC1, CLEC11A, KATNB1, PYY, TEDC2, SLC52A2, NDRG1, MAFF, TJP3, SNAP29, SOD2, PI3, SLC2A3,
PLAT, FBL, KRT78, EFNA3, NUBP2, MAST3, SH2D4B, GSTT2, BRMS1L, ZNF593, SWI5, SMARCD2, MANF, ROPN1L, CD320, MIDN, SNAI1, PDRG1, TMC8, ETHE1, ACOT2, GDE1, CSRNP1, POLR2F, CTAG1A,
TPPP3, REEP6, DRC9, GCAT, PSME2, PDCD11, ZFYVE27, EIF1AD, AMDHD2, SIGIRR, ALLC, PLIN3, FAHD2B, ADCK5, ALAD, TUFM, RPS21, VDAC2, FBH1, SURF1, PHKG2, ZKSCAN1, MAP1LC3B, CBX7, RND1,
MPV17L2, ZFAND2A, GAPDH, HAP1, HOXA5, ARG2, TMBIM6, SNN, LSR, RNF126, BCL2L12, PGF, ACOT1, CTU2, RPUSD1, PLAUR, CRISPLD2, PPP1R16A, PMVK, UFD1, IRF8, PRADC1, TSEN54, RNASEH2C, ETV5,
PPP1R3C, SLC38A1, RPS28, MFSD12, TAF10, AFTPH, NDUFB7, ODF2, SMIM29, SERPINB1, TPI1, NKD2, BIN3, MMACHC, SLC6A8, ARHGAP9, SPANXN3, MOB2, TTYH2, YIF1A, C11orf24, FRG2, EIF3K, JUND, KCNQ2,
ETV7, MIGA2, ZFP90, TOLLIP, PAXX, MRNIP, RPL37A, APLP2, INTS5, SNAPC4, STAP2, INTS11, NDUFA3, CHST12, ALAS1, CD55, SLC25A4, SPATA33, PIGH, DPCD, TMEM115, ATP6V0C, SIRT2, SCG2, CKMT1A,
IDH3A, DAPK3, GCNA, RNF24, CRK, ZNHIT2, AFMID, BBC3, KCTD5, HMGA1, VASN, GALK1, HSP90AA1, DUSP18, B3GAT3, RPL15, PLEKHF1, NDUFA8, BAK1, LGALS3, TOR1AIP2, CHTF18, TMEM52, NATD1, TPPP,
LYPD3, TMEM145, TRPT1, NR4A3, PSMD3, USB1, NDUFA2, EIF4EBP2, TMEM160, NOMO2, LIN37, CNN1, UBXN1, PPP1R1A, PPM1J, SAP18, AURKC, DAGLB, TMEM184B, CRELD2, STAT3, PSMB3, ERN1, DRAP1, LRRC23,
ECHS1, RPL23, SLC25A19, ABAT, ZNF778, STC1, CCL20, FAU, BCL10, ACSBG1, WRAP53, GCDH, ZNF324, HES7, OASL, EBNA1BP2, CCDC9, ZNF557, CD82, FAM229B, LPCAT3, ID4, BBS12, SLC16A3, CCDC13,
ARID3B, SPATC1L, RASL10A, ERCC2, CRB3, BRD2, UQCRC1, BCAS4, SNCB, PER1, POMGNT2, PAG1, LPIN1, GNG7, CEBPB, GPR3, SPSB3, METTL23, CXCL8, TPRG1L, SERTAD3, PPP1R35, SMOX, EXTL3, TK1,
PCMT1, FAM43A, NUDT22, RASA4, SPATA2, WNT9A, KLHL21, SOWAHC, PI4K2A, PACSIN2, PPP3CA, RPL27, TPSB2, HDAC3, NQO2, ZMAT5, WDR54, MAP3K14, INTS1, C2CD2L, SLC25A39, SCAND1, TMEM120A, RTBDN, YPEL4,
CDH15, DUSP7, SPPL2A, KHK, PSMD2, ANKRD1, IL23A, METRN, SNAPC2, LYSMD4, CHCHD7, UBALD2, CDC34, SELENOW, OLIG2, IQUB, EFNA4, PSMG3, N4BP3, CALCOCO2, ADIPOR2, CDC42EP2, ARPC5L, CSKMT, GDAP1L1,
VKORC1, DGAT1, ORMDL2, RPL4, SYVN1, IFT27, RHOF, PREB, MXD4, DHDH, CLPTM1, DSE, WIPI2, SELENOO, C19orf38, LMTK3, ZMYND19, TMEM179B, ZFYVE1, JMJD6, ETNK2, CARS2, EHBP1L1, IRF3, RIMKLA,
PLEKHO2, SLC2A14, TMEM86A, FASTKD4, SERINC3, BAIAP3, GPX3, TRIB1, WDR55, ZC3H12A, TULP3, NAT16, ESS2, SLC35H1, INPP5K, FBXO36, ZC3H10, ABTB2, NLRP4, LRRC59, JMJD4, COX5A, RRP9, LMBR1, PHETA1,
HSPA1B, TKT, CXXC1, TINCR, ZNF90, ZMYND10, FSTL4, PLEKHB2, ITGAX, PSMD4, BUD31, LHFPL3, EMC9, SLC9A1, ASAH1, PFDN5, CNNM4, ALKBH7, LFNG, CDK5R2, ACTN2, GFOD1, SLC35E4, FAM222A, NLRP1,
SLC8B1, ACYP2, LMTK1, ABTB1, TOMM20, EMC6, TMEM59L, TBC1D20, CAPN5, TNFRSF10B, ELF3, TINAGL1, GDF11, HLA-E, C1QL1, SEC11C, NIT1, GIPC1, RSPH1, ALDOC, PKD1, MLF2, RELL2, NCOA3, SLC25A25,
CDKN1C, OCEL1, CKS2, FCHSD1, CHMP1B, ZNF316, ADAMTS17, PTTG1IP, UNC5B, GTPBP3, C22orf23, SHANK3, DNAH17, TMOD1, CRTAC1, SMOC1, FOXO1, AGPAT2, DLGAP2, ORMDL3, RPS25, ENKD1, ZNF114, PIH1D1, ZFP41,
AGFG2, SUFU, CBX8, CDKN2AIP, SERTAD2, CCDC28B, DMAP1, RNF216, PLEKHH3, BORCS6, PTPRH, OAZ2, MAX, SNF8, ALDH3A2, SLC25A42, STARD4, UROS, C19orf73, RGS3, CDK5RAP1, MYLIP, RPS24, RHOV, TUBGCP6,
PARD6A, GPRIN1, HAGH, CHD4, RAP1GAP, ZNF296, TBC1D24, DNAL1, SUPT6H, TSPYL2, RASD2, VPS37B, PSMB4, RNASET2, RELT, BAMBI, MALSU1, GEMIN7, LGALS9, SLC25A11, PDE6D, MSX2, WSCD1, RAET1G, DHCR7,
SLC17A7, SERF2, ZNF701, COL18A1, R3HCC1, TNFRSF9, MAP3K3, GOLT1A, TAOK3, NOC2L, PYCR3, ARHGAP26, RHPN1, SLX1B, PAOX, PPP2R5B, CBARP, MRPL36, NAGK, PRKAR2A, IFT122, DFFA, METTL26, SRPRB, OLFM1,
LMTK2, LRRFIP1, RPS26, RAB11A, YIF1B, KIFC2, TXNL4B, RPL31, MUC2, TMEM120B, BRI3BP, UBN1, FGFR3, ICAM3, EXT1, ALKBH5, MMP15, TMEM208, KLF16, CACNA1G, GGA1, RPL35A, SGSM1, LRRC14, RFPL4AL1,
SACK1G, ALG3, ABHD11, BAD, MAPK8IP1, FHOD1, FAM53C, HS6ST1, C3, DCTN3, RGS2, TMEM41A, SPG7, KCTD17, FKBP7, ZDHHC11B, BCKDK, CYTH4, ATP5ME, C1S, YWHAB, CYTH2, MCOLN1, SIRT4, CYP1A1,
KRI1, SNX11, ACAP1, TENT5C, CPLANE2, CAMSAP3, AP2A1, RETREG3, SORT1, ZER1, CABIN1, TDRKH, SEMA3G, ACHE, GATA4, MMP3, PELI1, HECTD4, HMGXB3, KCNN1, PMPCA, SOCS4, EEPD1, LRPAP1, ZNF235,
CPEB4, BORCS5, SLCO4A1, NEURL3, NSMF, ZBTB42, STX1A, ATP6V1F, CYB561D2, MAP3K13, EIF2B3, MAFA, MOCS3, ZNF57, PIP4P1, SLC25A28, AXIN1, ZNF280A, ZBTB48, AP1B1, PCYOX1, FBXO31, TPT1, CBFA2T2, KREMEN2,
WIPF2, SLC39A4, VAMP1, IFT43, RFPL4A, GBA2, SHB, FAM110A, OXLD1, CAMKV, ZNF581, MARK4, TRAPPC6A, CCDC134, RRP7A, FCHO1, GGCX, TRIM26, TANGO2, ARRB2, EIF3G, TUBB4A, RPL9, ENTR1, FBXL15,
DACT3, FAM8A1, DENND3, KIAA0513, TMCC2, EPAS1, PPP1R12C, CLK3, ZNF611, PLD3, RPS16, CISH, PDHA1, CD40, MSX1, ARSA, AP2S1, UBL4A, TMEM70, PLEKHH2, RPL13A, TOR1B, FLAD1, CLSTN1, FAHD2A,
RPS3, TUBA1A, SEMA6C, TRAF4, POLR2J3, SLC1A4, HIF1AN, STUB1, BBS7, DRC4, APOE, MORN2, COL5A3, ATP6V1D, SLC38A12, ZNF471, RECQL4, KRTAP3-1, MRPL4, CEP19, MAP1S, GOSR2, LMF2, SUOX, FGFR4,
SRRT, SMAP2, PRRT3, RBM38, NRTN, AP5Z1, SLC60A2, PISD, ADPRHL1, CYSTM1, FLYWCH1, ZMIZ2, SLC25A45, LRRC46, EXOC8, CCDC51, SLIRP, TMEM177, DNAAF3, NFIL3, HEMK1, PITPNM1, NOC4L, FKBPL, AK1,
VAT1, UBTD1, UBC, SLC26A6, SDHB, MLF1, MTG2, FLCN, ZKSCAN5, EIF4A2, STARD5, BCS1L, XAGE1A, TSPAN9, LENG1, RPL36AL, BET1L, INAFM1, KLHL17, GPS1, THAP4, GNAI2, TBC1D10A, WHRN, YPEL3,
ANKRD29, HEXIM1, SELENOS, QSOX1, SLC25A44, PRMT2IP, TIMM17A, CTSV, KIF3B, PRDX5, MMP9, SURF6, TMC6, RAB40B, GRIPAP1, NKD1, HLA-A, ABCA7, PSME1, PHRF1, SGTA, CLBA1, TBL3, FKBP2, TUBG2,
ORAI1, ZDHHC18, MAN2B1, TMEM255B, RPL11, TBC1D13, CPTP, SDHAF1, ZFPM1, TOB1, COL6A1, MRPL43, ABCB1, MYO9B, PSMA5, BCAP31, ARIH2, TAOK2, UNC45A, COQ8A, MECR, PFDN6, PLXNA3, FAM234A, EMILIN2,
SPRED3, ZNF526, RC3H1, EEFSEC, HTR3A, MEF2B, MIA, ABHD17A, SH2D3C, STX5, NEFL, IFI27, GMPPB, PGM2L1, ANKRD13D, ZNF3, SCN3B, UNC13B, PRR5-ARHGAP8, GMNN, CSAD, CETN2, DAD1, HLA-DQB2, DISP1,
GCH1, CDR2L, MAPK8IP3, TMEM201, TCF15, PRKCZ, NFKB2, ZNF682, DHRS7B, ENTPD8, TIPE1, RTF1, IDH3G, DALRD3, NUDT16L1, MBD1, RPAIN, E4F1, DPM1, CHKA, EPOR, RPL41, HOOK3, GRPEL1, ADRB2,
SLC35F6, PSEN1, USP20, GPAT4, BRINP1, STAT1, FAM50A, RTN2, PIP5K1C, RMC1, RASGRP2, MAMSTR, NCAM1, GTF3C1, NTNG2, ZCCHC14, ROM1, TNFAIP3, TTLL3, CDKN2D, MARK3, MFSD2B, PSMB1, DNAJB11, FN3KRP,
CREB3L2, RDH13, ZNF222, TRAP1, AP3D1, ZNF703, IQCE, PPP1R15A, TXNL4A, DBI, HYOU1, CTNNBL1, SLC7A6OS, GTF2B, SYT12, IFT20, KCTD10, PPARGC1A, GALNT10, COXFA4L3, CHID1, STK32C, RAB5C, MAPKBP1, CELF5,
LUZP1, SPAG4, VPS16, GYS1, TMEM8B, GIT1, ULK1, C1orf52, MYO1E, SULT1A4, KIAA1328, YTHDF1, CYBC1, ZNF480, OTUD5, PNKD, TOM1L2, CYTH1, POFUT2, SMIM1, LRRC8E, ASCC2, MPC2, PPTC7, RHEBL1,
NAPRT, CPNE9, MCRIP2, LRFN3, ZNF622, PHLDB3, RNF145, ZNF697, GMCL1, CRY2, ARRDC1, SGTB, INKA1, SLC27A5, PREX1, TYK2, PRMT7, LGMN, SLC27A4, SFTPA2, PHF1, OTUD3, GPANK1, TOX2, DNASE1L1,
CHCHD6, CDK20, WIPI1, GSTM3, DRP2, DNAAF2, HEMK2, NEDD4L, CLSTN3, ZCCHC24, SIRAL2, ABHD10, PMS2, EDC4, DENND2C, RPS15A, CHMP2A, C1orf226, RBM14-RBM4, RIOK3, LGALS7B, PPP1R2, SLC12A4, ALKBH2, ERCC1,
ZNF267, SAR1A, ZNF773, CCNF, TXNDC16, TAMM41, MAN1C1, DNAJC12, SLC19A2, AHCYL1, FOXK2, FSD1, MON1A, MUL1, WDR19, NAT8, ZNF554, FGFRL1, TIAM1, OSCP1, LZTS1, ADARB1, MTHFR, TBC1D16, ARMC7,
EHD4, SOCS3, ACADVL, UBE2G2, OSBP2, GRK5, UNC119, SLX4, MCAT, CD22, KCTD2, ZBED8L, NGDN, FBXO33

Decreased expression (2038):
NNMT, SERPINH1, TRIP6, CLPTM1L, TMSB4X, AP1M2, HDGF, CMTM3, PCLO, TUBA1B, DTYMK, GNAS, TPM1, TYMS, CDK4, CRYAB, PCBD1, PDLIM1, FHL2, FSTL1, CAV1, TUBB, TFDP1, BIRC5, HDDC2,
ANP32B, LSM7, EDN2, PSMB5, KRT80, CKAP4, MFAP2, RAB34, IL18, PTMA, HNRNPD, CENPM, SPARC, PHF19, HRNR, ADI1, RAB32, KRT75, LOXL4, S100A10, COMT, KRT81, ANXA10, UBE2C, NUPR1,
SUN3, ARHGEF40, ANXA1, SCARA3, PMF1-BGLAP, STMN1, SPATS2L, CTSC, C1orf53, ANXA8L1, FUCA2, CHRAC1, MOV10, RAB15, RHOBTB3, PDLIM2, GNB1, COMMD7, TXNRD2, SCRN1, JTB, CSDE1, UBE2E3, LARP6, CCDC80,
HSPB1, PGM1, AMIGO2, HAPLN1, CCNB2, AURKA, RBP1, MCM3, HMGB2, LOXL1, NDUFAF8, HDAC7, RAN, TAGLN, VOPP1, SMIM10L1, TNFRSF1A, EVA1A, CUEDC1, AXL, NUCKS1, RBM3, TUBA1C, PFDN1, ANAPC16,
YBX3, DDB2, CAMK1, MTCH1, KLK6, GPX8, SNX5, DNPH1, TXNDC5, BRK1, FOXD1, TPGS2, LAYN, SRI, RANBP1, EIF4G2, MDK, ARHGEF39, PARVA, IRAK1, S100A2, MAGED1, MAGED2, SUGCT, ATN1,
SUMO2, NEK6, FIS1, VIM, COMMD4, SEPHS1, TUBB6, GTF2IRD1, CCDC50, FST, COL16A1, SHISA5, RNF103-CHMP3, XRCC6, RHNO1, TGFB1I1, HNRNPUL1, RNF7, COL1A1, KCNMA1, RCN1, TOP2A, SMARCB1, CRTAP, CAPN2,
CKS1B, NSD2, SPG21, CSE1L, NAP1L1, CDK2AP1, HIGD2A, NPM1, CHCHD5, GSDMD, KCNJ3, UBTF, GPC4, ITGB5, CCND1, BID, MICALL1, ZNF580, TGFBI, KCNN4, BCAT1, ANXA2, ARPC1B, TSPO, HNRNPC,
SKA2, GTSE1, ARFGAP2, C1orf198, PHLDA3, PSORS1C1, ERH, TIMCC, NCSTN, HNRNPA2B1, MRPL9, CENPF, BACE2, KPNB1, EMP3, NCF2, CCDC102A, HNRNPK, UBE2Z, COL4A2, MTA3, URGCP-MRPS24, SCCPDH, ACKR3, PXMP2,
MSANTD3, BEX3, CNN3, PCLAF, APEX1, ARID1A, KCTD15, FRMD6, FKBP9, TCP11L1, HNRNPAB, MRPS7, RPS27L, PSMB8, TP53I3, DDX17, EDIL3, SLC12A7, BAG2, DEK, AK5, LTAP1, ACTN1, UBE2E1, ALDH3B1,
DDX54, CTSL, RCC1L, THY1, IRS1, RBFOX2, SDC1, MAGEA8, USP5, MELK, URI1, HMGB1, YBX1, KEAP1, LYPD1, CMPK1, UCK2, FEN1, BABAM1, NDST1, HSPB8, RNASE12, MICOS10, MAP1B, FAM111A,
CSDC2, ANO2, RNASE3, PEF1, CTDSPL, EEF1A1, ANP32A, CD70, IRF2BP2, CCND2, CRTC3, BUB1B, HCFC1, MARVELD1, MAGEA3, ACTR3, MCM5, SPAG5, SCD, TAF9, ERG28, PGRMC2, ZBED11, MISP, QPRT,
HTATIP2, CALD1, PFN1, PACSIN3, DNAJC9, SYNPO, ZXDB, GTF3C6, TGFB2, ADAMTS12, TRIM16, MTHFD1L, SNRPC, SERPINB6, MEPCE, VAMP8, HDGFL3, CBX5, PEA15, NEDD8, QSER1, PSPH, JADE1, UGDH, SMG9,
CENPN, S100A11, CERS2, TUSC1, TPM2, YWHAZ, ZFP36L1, TBC1D5, FAM120A, TLN1, CNDP2, CASP4, PDIA6, CALM2, DERA, ITPA, SLC35D2, SMYD2, IFNGR2, UFC1, SNX17, PLK2, CDCA3, PCBP1, POGK,
MRPS18B, HOXB3, LMNB1, CALB2, NQO1, CMBL, YWHAQ, NCS1, BAX, SHC1, CIAO2A, MRAS, YWHAE, EIF2AK2, XPO1, CD151, ILF3, FJX1, VPS35L, FOXM1, MMP2, UQCC2, SERTAD4, DCTD, MATR3

Link: https://pubchem.ncbi.nlm.nih.gov/compound/9880847
